Organism: Homo sapiens
Source: Enrichr library LINCS L1000 Chem Pert Consensus Sigs
Set type: genes differentially expressed after treatment with a drug or compound
Resource: https://maayanlab.cloud/sigcom-lincs/#/Download

Up-regulated or higher (243):
ABCC4, ABCG1, ACKR3, ADCY9, ADIRF, AKR1B10, AKR1C1, AKR1C2, AKR1C3, AKR7A2, AMIGO2, ARHGEF10, ASS1, ATMIN, ATP8B1, BANK1, BCOR, BHMT, BLCAP, BST2, C1S, CA2, CALML3, CARMIL1, CASP2,
CASP7, CBR3, CBS, CDKN1A, CDKN1B, CEACAM5, CEACAM7, CHAC1, CHST15, CIRBP, CLCA4, CNDP2, COL4A6, COX6C, CRTAC1, CSNK1G3, CSRP2, CSTA, CTBP2, CTSE, CXADR, CXCL14, CYBA, CYFIP2, CYP4B1,
DCLK1, DDB2, DDIT4, DKK3, DMD, DMTF1, DNAJA3, DNMT3B, DTX4, DUOX2, DUSP6, DZIP1, E2F2, ECM1, EIF2S3, ERAP1, ERBB2, FABP4, FAM13B, FAM222B, FBXO11, FBXO21, FBXW12, FGFR1, FGFR3,
FKBP11, FN1, FYN, GAREM1, GCLM, GJA1, GPX2, GREM1, GSPT2, GSR, GSTA1, HERPUD1, HLA-B, HLA-C, HLA-G, HMGN3, HNRNPA1, HOXD1, HSD17B2, HSPA13, HSPA1A, HSPA8, IFI27, IFI44L, IFITM1,
IL7R, ISCU, ITM2C, ITSN1, JCHAIN, JMJD6, KBTBD11, KDM5D, KRT13, KRT20, L1TD1, LGALS3BP, LMO2, LRP4, LSM5, LSM8, LSP1, LY6E, MAB21L1, MCAM, MFAP3L, MINDY3, MKNK2, MPHOSPH9, MX1,
MYH10, MZB1, NAA16, NANOG, NAT1, NBEA, NCK2, NCOA2, NFE2L1, NID1, NPTX2, NR2C1, NR2F6, NTRK2, NXN, OAS1, OXA1L, OXTR, PBLD, PBX1, PDE10A, PDGFA, PDGFD, PFKL, PFN2,
PHC1, PHLDA3, PHTF2, PIK3C2B, PLAAT3, PLCB4, PLEKHA5, PLIN2, PLXNB2, PLXNC1, POU5F1B, PPM1B, PPP1R3C, PRKD2, PSAT1, PSCA, PTCH1, PUF60, PYCARD, RAB40B, RBM26, RBM34, RBM38, RBPMS, RECK,
RET, RFTN1, RPN2, RPS27L, RPS4Y1, RRAS2, RTN1, SARAF, SCAF4, SCRIB, SCUBE2, SDC1, SEC14L1, SEMA5A, SEMA6A, SERPINB5, SESN1, SETBP1, SGK1, SLC12A2, SLC25A6, SLC30A1, SLC3A1, SLC6A8, SMAD3,
SOD1, SPATA20, SPINK1, SPP1, SPRED2, SRGN, STAT1, TAP1, TAX1BP1, TERF1, THAP11, TIAM1, TLE4, TMEM47, TMEM50B, TMPRSS4, TNFRSF10B, TNFSF10, TNKS, TNS3, TOB1, TP63, TRIM22, TRPA1, TSPYL5,
TXNIP, TYRP1, UGT2A3, UGT2B17, UPK1B, VAMP1, VCAM1, VPREB1, WFS1, WNT5A, XAF1, XPO7, YTHDC2, ZMYM2, ZNF160, ZNF217, ZNF423, ZNF512B

Down-regulated or lower (244):
DHCR7, ARHGEF3, MCTP1, BSPRY, BIK, CTSZ, FAP, FPR1, PHLDA2, IL1R1, PMAIP1, GFAP, SOX9, EDN1, NRP1, DHCR24, LYN, HMGCS1, GEM, ACACA, TTK, GUCY1B1, AGT, EREG, MLPH,
IQGAP2, TPSB2, HS3ST2, CCN1, KIF4A, CDC42, ADA, LPIN1, RASGRP1, SERPINB2, LBP, DLGAP5, TMPRSS3, AREG, ACSL1, TSPAN5, EGR1, EGR3, PTTG1, EMP1, PLAUR, BUB1, CPVL, SPTAN1, SFRP1,
INHBA, NEK2, ERG28, ZFP36, TREM1, CD14, TPSAB1, KRT19, COBL, NPC2, STK26, CXCL3, CLDN3, UBE2C, CHRDL1, F13A1, EMP3, NOTCH2, ABHD6, ASPM, HOXB2, MGST3, EGR2, KLK5, AHNAK,
CDK1, SERPINA3, SLC1A3, FASN, PSRC1, YWHAH, DPM3, CHI3L1, INSIG1, DDX39A, BIRC5, LIF, KLK11, AZGP1, MS4A4A, BCL2A1, GLUL, HMMR, LPXN, MAD2L1, MSMO1, GLIPR1, SQLE, CDC25B, ANGPT1,
STEAP1, RGCC, KIF20A, GNPDA1, UBE2S, TOP2A, GRIA2, NPC1, LCN2, TMEM158, CDS1, GPRC5A, FADS2, CYP51A1, PRKAG2, TARP, FABP7, VSNL1, CCL4, SFRP4, EXPH5, LSS, CLIC3, TFPI, SC5D,
SREBF2, ARHGAP29, AMD1, NUSAP1, NCF2, ITGA5, LGALS3, KLK10, TPPP3, ODC1, RACGAP1, CXCL8, AURKB, BHLHE40, STC1, TACSTD2, S100A8, TIPARP, CCNA2, HDAC9, GALNT3, KLK6, TNC, PRC1, FDPS,
FCGR2A, PLAU, TNFAIP3, CXCL1, DSC2, SLC5A6, VSIG4, SPARCL1, ELOVL5, CD59, ACSL3, PEG3, FOSB, TPX2, TNNT1, CEP55, LIPG, MYO5C, TFRC, CYP1B1, TSPAN8, CKS1B, SLN, TACC3, HOOK2,
NFIL3, RRAGD, TM4SF1, PBK, CLDN8, BUB1B, CLDN4, NDFIP1, NUPR1, NEU1, NMU, EFNB2, MEIS2, KLK8, MPP1, TDO2, S100A10, PLK1, FDFT1, ANKRD10, SCD, RNASE1, CLEC11A, ANXA1, RBP4,
KDELR3, HMGCR, CENPF, LTF, CDKN3, PRSS8, FOS, ARL4C, IFI30, RGS4, AHNAK2, AURKA, CHI3L2, S100A9, RAB5C, SLC19A2, ANXA2, CDC20, NRGN, JUND, SLC2A3, CCNB2, SAMSN1, ENC1, CKS2,
GATM, ATF3, IDI1, ANXA3, CCK, RGS10, TPM4, SELL, F3, MMP1, HMGB2, SERPINA5, CCNB1, LMO4, CLDN7, CCL18, PAGE4, FAM107A, LDLR

Set: Pterostilbene
